Organism: Homo sapiens
Source: Enrichr library LINCS L1000 Chem Pert
Set type: genes differentially expressed after treatment with a drug or compound
Resource: https://clue.io/

Up-regulated or higher (52):
ABR, ACTB, ADARB1, ADSL, ALDH18A1, AMT, AMZ2, ANGEL2, ANXA11, BSPRY, C11orf71, C2CD5, C5, CBLL1, CCDC25, CCDC59, CEP104, CLEC16A, CLPB, CORO1A, DICER1, DSG2, EP400, EPB41L2, EPS15,
GNAI3, HNRNPA3, HSP90B1, IGHM, IL17RC, IL22RA1, INVS, ITGB3, JAK3, KATNA1, KCNK1, KCNQ1, LOXL1, MYC, NREP, NRF1, PHGDH, PRCP, PROM1, PTK2B, RBFOX1, RNF34, SNX3, ST8SIA3, TADA3,
TRAF5, ZNF586

Down-regulated or lower (58):
GATA1 CARMIL1 PHKB ADAMTS7 CDC14B VIPAS39 CALU CYSLTR2 CENPS FAM149B1 CLN5 CCDC33 ATP6V1C1 ATP2B1 PNLIPRP1 BAHCC1 TMEM230 AMACR ADI1 UTP25 AKR1C1 SFN HLA-DRA KIF14 CREB1
GABRR2 ABCA6 ARHGAP35 NPAT CA4 HTR3A BHLHE40 CCL18 EMC7 ENPP1 GNPDA1 CLDN7 SNHG20 DCP1A KDELR2 DOCK9 AASDHPPT SH3BP5 CAPG HDAC6 CLINT1 MTCL1 HOMER2 SMNDC1 AQP1
IARS2 PPP2R5D ENDOU ANK2 CCDC40 LPGAT1 ABCA5 CACNA1I

Gene list: CPC014 HCC515 6H-s1019-10.0
